Organism: Homo sapiens
Source: Enrichr library LINCS L1000 Chem Pert
Set type: genes differentially expressed after treatment with a drug or compound
Resource: https://clue.io/

Up-regulated or higher (203):
ABHD4, ACBD3, ADAMTS1, ADM, AKAP8, ALDOC, ANKRD12, AQP1, AQP4, ASNS, ATF3, ATF4, ATF7IP, BAG3, BEX1, BNIP3, BNIP3L, BRD2, CADM1, CARMIL1, CCN1, CCNL1, CD163, CDKN1A, CEMIP2,
CGA, COQ10B, CRYAB, CTH, CYTH1, CYTIP, DDIT3, DDIT4, DNAJB1, DNAJB2, DNAJB9, DUSP1, DUSP5, EGF, EGR1, EIF2AK3, ELL2, EMP3, ENO2, ENPP2, EPRS1, ERO1A, ETNPPL, FAM117A, FHL2,
FKBP11, FKBP14, FN1, FOS, FOSB, FXR1, G6PD, GABARAPL1, GADD45A, GADD45B, GATA2, GATA3, GLA, GNAS, GPRC5A, H2BC12, H2BC8, HBD, HBEGF, HCAR3, HMGCS1, HMOX1, HOOK2, HP, HSD17B7,
HSP90B1, HSPA13, HSPA2, HSPA5, HSPA6, HSPB8, HSPD1, ID2, ID3, IDI1, IER2, IER3, IFRD1, IL1R2, INPP4B, IRX5, IST1, JMJD6, JUN, JUNB, KCMF1, KDELR3, KDM3A, KDM5A, KDM5B,
KDM6A, KIF5B, KLF10, KLHL24, LBH, LDLR, LEF1, LGALS1, LTF, MAFB, MALT1, MAP1LC3B, MBNL2, MCL1, ME1, MICB, MIR22HG, MSMO1, MXI1, MYO1B, MYO6, NCOA3, NEAT1, NEU1, NKX2-1,
NPC2, NPL, NR4A1, NR4A2, NTRK2, NUCB2, NUP58, NUPR1, OSER1, P4HA1, PARP2, PELI1, PF4, PGK1, PGM3, PHGDH, PPBP, PPP1R15A, PTPN12, QPRT, RAB11FIP1, RBBP6, RGS1, RGS2, RIOK3,
RLF, RND3, RNMT, RORA, RPS21, RSRC2, RSRP1, RYBP, S100A10, SAT1, SC5D, SCD, SCYL3, SEC24A, SEC24D, SERP1, SERPINH1, SFTPA2, SFTPB, SFTPC, SIK1, SLC2A3, SLC7A11, SMAD7, SNHG32,
SNX11, SUCO, TCIM, TES, TIMP3, TIPARP, TMEM39A, TMEM41B, TMEM45A, TOP1, TPD52, TPM4, TRIB1, TSPAN13, TUFT1, UBXN4, UBXN7, UFD1, UGDH, WIF1, WSB1, YPEL5, YTHDF1, ZC3H15, ZFP36,
ZNF165, ZNF292, ZNF91

Down-regulated or lower (151):
ABCE1, ACADM, ACTG2, ADO, AKAP1, AKAP7, ALDH1A1, ALDH1A3, ANK3, ANXA4, ARHGDIB, B4GALT5, BTBD3, C1QBP, C2CD5, C3, C7, CA12, CALM1, CAMK2N1, CAMKK2, CCL2, CDC50B, CDK4, CHRDL1,
CILP, COL14A1, COL1A2, COX11, CPNE1, CRIP2, CTBP2, CYB5R2, DDX10, DENND2D, DERA, DES, DIP2C, DUT, ECI1, ELAC2, ELOVL6, ELP1, FOXG1, FXYD6, GABRP, GALNT12, GAS1, GINS1, GNAQ,
GSTM3, GTPBP8, GYG1, HEATR1, HSPG2, ICMT, IGF1, IGFBP6, IGFBP7, IMP3, IMPA2, KANK1, KCNMA1, KCTD12, KLK10, KLK11, KRT23, KRT7, KRT81, LGALS3BP, LHFPL6, LRIG1, LYPLA1, MANSC1, MCM4,
MGST2, MMP7, MRPL15, MSL1, MTHFD1, MYH11, NDUFB8, NES, NFIB, NID2, NIPSNAP2, NOX4, NPAS2, NR2F1, NR2F2, NR2F6, NREP, PBX1, PDE4B, PDGFRA, PEG3, PLAAT4, PLAT, PLCB3, PLN,
PRKACB, PRKCD, PRPF4, PSD3, PSIP1, PTGDS, PTGIS, PTGS1, PTN, PTX3, PWP1, PXDN, PYCARD, RAP1GAP, RARRES1, RHOBTB1, RIN2, RPS4Y1, RRM2, RRP1B, RTN1, SAMHD1, SCAND1, SLC4A4, SLC5A6,
SMAD1, SORBS2, SPON1, SPON2, SPRY1, SRPX, SUCLA2, SUCLG2, TACSTD2, TARBP1, TFDP1, TGFB3, TIMM9, TMEM223, TMPO, TNFSF10, TNS3, TOX, TRIM22, TRIM29, TWF2, VTCN1, YBX3, ZDHHC6, ZMIZ1,
ZWINT

Gene list: LJP006 SKBR3 24H-radicicol-10
